Gene list: BC-60-TS99_10uM
Species: Homo sapiens
Database: Harmonizome dataset NIBR DRUG-seq U2OS MoA Box Gene Expression Profiles
Description: Dose=10uM, 1-[4-[4-[1-methyl-5-[[(1R)-1-phenylethoxy]carbonylamino]pyrazol-4-yl]phenyl]phenyl]cyclopropane-1-carboxylic acid, Lysophospholipid edg2 (LPA1) Receptor Antagonists targeting LPAR1 (Novartis, 66553162)
Link: https://pubchem.ncbi.nlm.nih.gov/compound/66553162
Set type: drug perturbation
Association: gene-drug perturbation associations by differential expression of gene following drug perturbation
Measurement: gene expression by RNA-seq

Increased expression (3):
- KRTAP21-2 (keratin associated protein 21-2)
- RPS15 (ribosomal protein S15)
- LBHD1 (LBH domain containing 1)

Decreased expression (3):
MORF4L2 ITGA5 KHNYN
